# eucatropine-3935

Organism: Homo sapiens
Source: Harmonizome dataset CMAP Signatures of Differentially Expressed Genes for Small Molecules
Set type: small molecule perturbation
Association: gene-small molecule associations by differential expression of gene following small molecule perturbation
Measurement: gene expression by microarray

Increased expression (97):
- TAS2R3 (taste 2 receptor member 3)
- MLNR (motilin receptor)
- CAVIN1 (caveolae associated protein 1)
- HAND1 (heart and neural crest derivatives expressed 1)
- NYNRIN (NYN domain and retroviral integrase containing)
- KIR2DS1 (killer cell immunoglobulin like receptor, two Ig domains and short cytoplasmic tail 1)
- CDC25C (cell division cycle 25C)
- GGA1 (golgi associated, gamma adaptin ear containing, ARF binding protein 1)
- KLK8 (kallikrein related peptidase 8)
- BEST1 (bestrophin 1)
- ORAI2 (ORAI calcium release-activated calcium modulator 2)
- UBQLN3 (ubiquilin 3)
- TDO2 (tryptophan 2,3-dioxygenase)
- IFIT1 (interferon induced protein with tetratricopeptide repeats 1)
- PHF20L1 (PHD finger protein 20 like 1)
- VNN2 (vanin 2)
- MYH15 (myosin heavy chain 15)
- CD7 (CD7 molecule)
- ACTL8 (actin like 8)
- GAS7 (growth arrest specific 7)
- PGK2 (phosphoglycerate kinase 2)
- LINC00652 (long independently transcribed non-coding RNA 652)
- CRYGD (crystallin gamma D)
- SIRT4 (sirtuin 4)
- FCGR2A (Fc gamma receptor IIa)
- PRX (periaxin)
- PDE4B (phosphodiesterase 4B)
- FGFBP1 (fibroblast growth factor binding protein 1)
- FAIM2 (Fas apoptotic inhibitory molecule 2)
- GEMIN7 (gem nuclear organelle associated protein 7)
- UPF3A (UPF3A regulator of nonsense mediated mRNA decay)
- ZNF76 (zinc finger protein 76)
- PAK4 (p21 (RAC1) activated kinase 4)
- ELN (elastin)
- CAMKK2 (calcium/calmodulin dependent protein kinase kinase 2)
- PLD1 (phospholipase D1)
- DGAT1 (diacylglycerol O-acyltransferase 1)
- HGF (hepatocyte growth factor)
- OXCT2 (3-oxoacid CoA-transferase 2)
- ADORA3 (adenosine A3 receptor)
- FLI1 (Fli-1 proto-oncogene, ETS transcription factor)
- LUZP4 (leucine zipper protein 4)
- SVEP1 (sushi, von Willebrand factor type A, EGF and pentraxin domain containing 1)
- DRC3 (dynein regulatory complex subunit 3)
- CNR1 (cannabinoid receptor 1)
- CD209 (CD209 molecule)
- TBX1 (T-box transcription factor 1)
- ERG (ETS transcription factor ERG)
- CADM4 (cell adhesion molecule 4)
- MCAM (melanoma cell adhesion molecule)
- PKNOX1 (PBX/knotted 1 homeobox 1)
- IRS4 (insulin receptor substrate 4)
- RASSF4 (Ras association domain family member 4)
- PCBP3 (poly(rC) binding protein 3)
- GRAP (GRB2 related adaptor protein)
- RIMBP2 (RIMS binding protein 2)
- ADGRE3 (adhesion G protein-coupled receptor E3)
- MAPRE2 (microtubule associated protein RP/EB family member 2)
- CDK19 (cyclin dependent kinase 19)
- FGF16 (fibroblast growth factor 16)
- CACNB1 (calcium voltage-gated channel auxiliary subunit beta 1)
- LPAR1 (lysophosphatidic acid receptor 1)
- KLHL1 (kelch like family member 1)
- PART1 (prostate androgen-regulated transcript 1)
- PDGFB (platelet derived growth factor subunit B)
- MORN1 (MORN repeat containing 1)
- TSPAN32 (tetraspanin 32)
- ART1 (ADP-ribosyltransferase 1)
- SFRP4 (secreted frizzled related protein 4)
- LILRB2 (leukocyte immunoglobulin like receptor B2)
- ZNF175 (zinc finger protein 175)
- CACNA1I (calcium voltage-gated channel subunit alpha1 I)
- FGF21 (fibroblast growth factor 21)
- MC5R (melanocortin 5 receptor)
- LOX (lysyl oxidase)
- FCER1G (Fc epsilon receptor Ig)
- CDK14 (cyclin dependent kinase 14)
- CARD14 (caspase recruitment domain family member 14)
- RND1 (Rho family GTPase 1)
- FUT7 (fucosyltransferase 7)
- NDN (necdin, MAGE family member)
- CD177 (CD177 molecule)
- UGT8 (UDP glycosyltransferase 8)
- EDA (ectodysplasin A)
- PCDHB6 (protocadherin beta 6)
- TNFRSF25 (TNF receptor superfamily member 25)
- NOX1 (NADPH oxidase 1)
- LIME1 (Lck interacting transmembrane adaptor 1)
- LGALS8 (galectin 8)
- STAT2 (signal transducer and activator of transcription 2)
- ITPR3 (inositol 1,4,5-trisphosphate receptor type 3)
- RNASE2 (ribonuclease A family member 2)
- VWA5A (von Willebrand factor A domain containing 5A)
- RPS4Y1 (ribosomal protein S4 Y-linked 1)
- EPYC (epiphycan)
- RAPGEF5 (Rap guanine nucleotide exchange factor 5)
- DHRS12 (dehydrogenase/reductase 12)

Decreased expression (99):
ABHD17B, ACADS, ACSBG2, ADAMTSL3, ADTRP, APLP1, BLNK, BMP15, CAMK4, CCNK, CD82, CDHR2, CDK18, CDKAL1, CEND1, CHML, CIDEB, CLCN6, CNTFR, CPA4, CRIP1, CWF19L1, DCBLD2, DEAF1, DLL3,
DYSF, EDN1, EPHX2, ERN1, ERN2, EVPL, F3, FFAR2, FKBP10, GNAZ, GPR143, GPR27, H4C6, HIVEP3, HS3ST3A1, HSF2BP, HTR1F, IFNA17, IL2RG, INCENP, IQSEC2, ITGA8, KCNK5, KCTD20, KDM8,
KREMEN2, MBTPS2, MDM4, MFAP2, MRPS18C, MTA2, NFKBIL1, NOTCH4, NPFFR1, NPTX1, PADI1, PITPNM1, PLAC4, PRKCE, PSG4, RAB30, RAB40AL, RAB40C, RGL1, RHBDD3, RNF126P1, RNF2, RPL10L, S100A9, SENP7,
SERPINB5, SLC12A8, SLC16A4, SLC5A5, SLC7A2, SNTA1, STK16, TAF15, TBL1XR1, TESC, TGFB1I1, TMEM45A, TRIM25, TRMU, TTLL1, UBTD1, VIM, VPS9D1, XDH, ZBTB33, ZIC3, ZNF532, ZNF862, ZSWIM1
